# Erlotinib_SW 1088

Organism: Homo sapiens
Source: Harmonizome dataset Tahoe Therapeutics Tahoe 100M Perturbation Atlas
Set type: drug perturbation
Association: gene-drug perturbation associations by differential expression of gene following drug perturbation
Measurement: gene expression by RNA-seq

Erlotinib perturbation in SW 1088 cell line (Tahoe Therapeutics)

Increased expression (100):
- B2M (beta-2-microglobulin)
- DHX15 (DEAH-box helicase 15)
- NAV2 (neuron navigator 2)
- YWHAG (tyrosine 3-monooxygenase/tryptophan 5-monooxygenase activation protein gamma)
- RNF145 (ring finger protein 145)
- N4BP2L2 (NEDD4 binding protein 2 like 2)
- AKAP13 (A-kinase anchoring protein 13)
- MBOAT2 (membrane bound glycerophospholipid O-acyltransferase 2)
- NPEPPS (aminopeptidase puromycin sensitive)
- TMEM158 (transmembrane protein 158)
- MYOF (myoferlin)
- FMNL2 (formin like 2)
- NUP58 (nucleoporin 58)
- MSN (moesin)
- ZNF292 (zinc finger protein 292)
- WTAP (WT1 associated protein)
- NBAS (NBAS subunit of NRZ tethering complex)
- CAPZA2 (capping actin protein of muscle Z-line subunit alpha 2)
- ITM2B (integral membrane protein 2B)
- HLA-A (major histocompatibility complex, class I, A)
- YWHAE (tyrosine 3-monooxygenase/tryptophan 5-monooxygenase activation protein epsilon)
- POTEF (POTE ankyrin domain family member F)
- KIF1B (kinesin family member 1B)
- SCAF8 (SR-related CTD associated factor 8)
- MTF2 (metal response element binding transcription factor 2)
- PPP2R5C (protein phosphatase 2 regulatory subunit B'gamma)
- EEF2 (eukaryotic translation elongation factor 2)
- BUB3 (BUB3 mitotic checkpoint protein)
- AVL9 (AVL9 cell migration associated)
- RAB8B (RAB8B, member RAS oncogene family)
- SPPL3 (signal peptide peptidase like 3)
- JARID2 (jumonji and AT-rich interaction domain containing 2)
- AFF1 (ALF transcription elongation factor 1)
- VPS41 (VPS41 subunit of HOPS complex)
- ATP13A3 (ATPase 13A3)
- RAPGEF6 (Rap guanine nucleotide exchange factor 6)
- PDSS2 (decaprenyl diphosphate synthase subunit 2)
- TAPBP (TAP binding protein)
- NF1 (neurofibromin 1)
- RPS8 (ribosomal protein S8)
- ERBIN (erbb2 interacting protein)
- SFTPA2 (surfactant protein A2)
- TMCC1 (transmembrane and coiled-coil domain family 1)
- ABCA5 (ATP binding cassette subfamily A member 5)
- SNX9 (sorting nexin 9)
- LAMB3 (laminin subunit beta 3)
- IGFBP6 (insulin like growth factor binding protein 6)
- SCARB2 (scavenger receptor class B member 2)
- AP3B1 (adaptor related protein complex 3 subunit beta 1)
- HILPDA (hypoxia inducible lipid droplet associated)
- YBX1 (Y-box binding protein 1)
- DDOST (dolichyl-diphosphooligosaccharide--protein glycosyltransferase non-catalytic subunit)
- TUT4 (terminal uridylyl transferase 4)
- ANKRD36 (ankyrin repeat domain 36)
- ITGBL1 (integrin subunit beta like 1)
- UBE3C (ubiquitin protein ligase E3C)
- TIMP1 (TIMP metallopeptidase inhibitor 1)
- PIK3C2A (phosphatidylinositol-4-phosphate 3-kinase catalytic subunit type 2 alpha)
- LRRFIP1 (LRR binding FLII interacting protein 1)
- MAPK8 (mitogen-activated protein kinase 8)
- NUCKS1 (nuclear casein kinase and cyclin dependent kinase substrate 1)
- PPP2R5E (protein phosphatase 2 regulatory subunit B'epsilon)
- VPS72 (vacuolar protein sorting 72 homolog)
- SREK1 (splicing regulatory glutamic acid and lysine rich protein 1)
- HNRNPU (heterogeneous nuclear ribonucleoprotein U)
- OSBPL9 (oxysterol binding protein like 9)
- DNAJC25 (DnaJ heat shock protein family (Hsp40) member C25)
- ZDHHC20 (zDHHC palmitoyltransferase 20)
- RPS12 (ribosomal protein S12)
- RAP1B (RAP1B, member of RAS oncogene family)
- B4GALT5 (beta-1,4-galactosyltransferase 5)
- IL1RAP (interleukin 1 receptor accessory protein)
- RPS3 (ribosomal protein S3)
- ZNF680 (zinc finger protein 680)
- FNBP1 (formin binding protein 1)
- OPTN (optineurin)
- RPL5 (ribosomal protein L5)
- LGALS3BP (galectin 3 binding protein)
- MLLT10 (MLLT10 histone lysine methyltransferase DOT1L cofactor)
- PTPRA (protein tyrosine phosphatase receptor type A)
- ATG12 (autophagy related 12)
- XRN2 (5'-3' exoribonuclease 2)
- TIMP2 (TIMP metallopeptidase inhibitor 2)
- PSMD14 (proteasome 26S subunit, non-ATPase 14)
- TOP2A (DNA topoisomerase II alpha)
- RPL28 (ribosomal protein L28)
- NT5C3A (5'-nucleotidase, cytosolic IIIA)
- CEP170 (centrosomal protein 170)
- FUBP1 (far upstream element binding protein 1)
- NHSL1 (NHS like 1)
- HYCC1 (hyccin PI4KA lipid kinase complex subunit 1)
- TNPO1 (transportin 1)
- FNTA (farnesyltransferase, CAAX box, subunit alpha)
- FSCN1 (fascin actin-bundling protein 1)
- IBTK (inhibitor of Bruton tyrosine kinase)
- CST3 (cystatin C)
- FRMD6 (FERM domain containing 6)
- SBF2 (SET binding factor 2)
- PRP4K (pre-mRNA processing factor kinase PRP4K)
- HIVEP2 (HIVEP zinc finger 2)

Decreased expression (100):
COL6A3, IGFBP3, GAPDH, LOX, EXT1, FN1, PSD3, NDRG1, COL1A1, TGFBI, ERRFI1, SERPINE1, F3, HSPA5, CALU, CANX, CYP1B1, ENO1, ANXA2, KCNMA1, CALD1, PHLDA1, HSP90B1, GLIS3, PLOD2,
AHNAK, CAV1, TIMP3, SEMA5A, ARRDC3, ITGB1, NRXN3, MEF2A, CD99, GBE1, HIPK2, ITGA2, ASCC3, COL1A2, VCL, STC2, AGAP1, MBD5, TPM4, CDK6, TFPI, ADM, ITGA3, PAG1, SPARC,
ANKRD17, CD44, CADM1, FAM13A, PGK1, EFNA5, MICAL2, EPAS1, TXNIP, MT2A, WSB1, BNIP3L, VIM, DPYD, ADNP, DDX17, TNS3, BIRC6, RRBP1, BRWD3, ATXN1, SERPINE2, TBC1D23, GNB1, PRKRIP1,
ASPH, LMAN1, KAZN, WDR26, EXOC4, LOC112694756, AFF4, MAP1B, RAB31, H3-3B, H1-0, HSP90AA1, HIP1, COL6A2, CCT6A, PRSS23, RPS6KC1, P4HB, RAB27A, SCD, MYO1E, RBMS3, VDAC1, LIMS1, RNF24
